Set: Docetaxel (Trihydrate)_J82
Species: Homo sapiens
Database: Harmonizome dataset Tahoe Therapeutics Tahoe 100M Perturbation Atlas
Description: Docetaxel (Trihydrate) perturbation in J82 cell line (Tahoe Therapeutics)
Set type: drug perturbation
Association: gene-drug perturbation associations by differential expression of gene following drug perturbation
Measurement: gene expression by RNA-seq

Increased expression (100):
- TXNRD1 (thioredoxin reductase 1)
- SLC12A8 (solute carrier family 12 member 8)
- UGCG (UDP-glucose ceramide glucosyltransferase)
- ATP13A3 (ATPase 13A3)
- SERPINE1 (serpin family E member 1)
- FTL (ferritin light chain)
- CCNL1 (cyclin L1)
- FOSL1 (FOS like 1, AP-1 transcription factor subunit)
- TPX2 (TPX2 microtubule nucleation factor)
- MKI67 (marker of proliferation Ki-67)
- PABPC1 (poly(A) binding protein cytoplasmic 1)
- PPME1 (protein phosphatase methylesterase 1)
- UBA6 (ubiquitin like modifier activating enzyme 6)
- ASPM (assembly factor for spindle microtubules)
- PCBP2 (poly(rC) binding protein 2)
- NCKAP1 (NCK associated protein 1)
- CENPF (centromere protein F)
- NUP58 (nucleoporin 58)
- TOP2A (DNA topoisomerase II alpha)
- GOLGA4 (golgin A4)
- ECPAS (Ecm29 proteasome adaptor and scaffold)
- HIF1A (hypoxia inducible factor 1 subunit alpha)
- SET (SET nuclear proto-oncogene)
- FNBP4 (formin binding protein 4)
- NAMPT (nicotinamide phosphoribosyltransferase)
- NOP58 (NOP58 ribonucleoprotein)
- SFPQ (splicing factor proline and glutamine rich)
- TRA2B (transformer 2 beta homolog)
- SRRM2 (serine/arginine repetitive matrix 2)
- B2M (beta-2-microglobulin)
- HSP90AA1 (heat shock protein 90 alpha family class A member 1)
- GATA2 (GATA binding protein 2)
- NPM1 (nucleophosmin 1)
- TFG (trafficking from ER to golgi regulator)
- BCL2L1 (BCL2 like 1)
- ENAH (ENAH actin regulator)
- FAR1 (fatty acyl-CoA reductase 1)
- ECT2 (epithelial cell transforming 2)
- PRP4K (pre-mRNA processing factor kinase PRP4K)
- POLR2A (RNA polymerase II subunit A)
- TPD52 (tumor protein D52)
- ZNF292 (zinc finger protein 292)
- MBNL2 (muscleblind like splicing regulator 2)
- ARF4 (ARF GTPase 4)
- DPM1 (dolichyl-phosphate mannosyltransferase subunit 1, catalytic)
- LUC7L3 (LUC7 like 3 pre-mRNA splicing factor)
- FUBP1 (far upstream element binding protein 1)
- PIK3C2A (phosphatidylinositol-4-phosphate 3-kinase catalytic subunit type 2 alpha)
- HNRNPM (heterogeneous nuclear ribonucleoprotein M)
- DHX15 (DEAH-box helicase 15)
- ITCH (itchy E3 ubiquitin protein ligase)
- CAPRIN1 (cell cycle associated protein 1)
- HNRNPA1 (heterogeneous nuclear ribonucleoprotein A1)
- DENND4C (DENN domain containing 4C)
- ZNF148 (zinc finger protein 148)
- OLA1 (Obg like ATPase 1)
- PLK2 (polo like kinase 2)
- EIF5 (eukaryotic translation initiation factor 5)
- H1-4 (H1.4 linker histone, cluster member)
- CKAP5 (cytoskeleton associated protein 5)
- RAB18 (RAB18, member RAS oncogene family)
- EIF4G2 (eukaryotic translation initiation factor 4 gamma 2)
- TSC22D2 (TSC22 domain family member 2)
- PNN (pinin, desmosome associated protein)
- HUWE1 (HECT, UBA and WWE domain containing E3 ubiquitin protein ligase 1)
- SRRM1 (serine and arginine repetitive matrix 1)
- B4GALT5 (beta-1,4-galactosyltransferase 5)
- SPAG9 (sperm associated antigen 9)
- LMO7 (LIM domain 7)
- HSPA9 (heat shock protein family A (Hsp70) member 9)
- RBM25 (RNA binding motif protein 25)
- PTBP3 (polypyrimidine tract binding protein 3)
- SREK1 (splicing regulatory glutamic acid and lysine rich protein 1)
- YBX1 (Y-box binding protein 1)
- ADM (adrenomedullin)
- MAP4K5 (mitogen-activated protein kinase kinase kinase kinase 5)
- ADAM9 (ADAM metallopeptidase domain 9)
- SLTM (SAFB like transcription modulator)
- NUP153 (nucleoporin 153)
- UFM1 (ubiquitin fold modifier 1)
- FTH1 (ferritin heavy chain 1)
- PDS5B (PDS5 cohesin associated factor B)
- WDR43 (WD repeat domain 43)
- TGFB2 (transforming growth factor beta 2)
- CCDC14 (coiled-coil domain containing 14)
- SEC61A1 (SEC61 translocon subunit alpha 1)
- PNISR (PNN interacting serine and arginine rich protein)
- AXL (AXL receptor tyrosine kinase)
- RNPS1 (RNA binding protein with serine rich domain 1)
- ANKRD28 (ankyrin repeat domain 28)
- RB1CC1 (RB1 inducible coiled-coil 1)
- TOP2B (DNA topoisomerase II beta)
- PCLO (piccolo presynaptic cytomatrix protein)
- RAD23B (RAD23 nucleotide excision repair protein B)
- EPS8 (EGFR pathway substrate 8, signaling adaptor)
- KMT2E (lysine methyltransferase 2E (inactive))
- CKAP2 (cytoskeleton associated protein 2)
- EIF4G1 (eukaryotic translation initiation factor 4 gamma 1)
- GPCPD1 (glycerophosphocholine phosphodiesterase 1)
- AGFG1 (ArfGAP with FG repeats 1)

Decreased expression (100):
FN1 NALF1 EXT1 ABI3BP PHACTR1 IGFBP3 PLOD2 AKAP12 NDRG1 HLA-B TRIO GBE1 AHNAK HSPA5 ASPH INTS6 ANXA2 RBMS3 RAI14 MT2A ZSWIM6 DTNA GNB1 GAPDH DLG1
ERBIN ABL2 LPP SMURF2 ACTG1 IGFBP5 GLIS3 VIM SDK1 FARP1 VCL SEMA5A AGAP1 TPT1 TLE4 LDHA ADARB1 PRELID2 F3 SIPA1L3 SLIT2 ETS1 CAVIN1 FNDC3B BRIP1
ADAMTS6 COL5A1 NAV2 BZW1 PGK1 PTPRF SBF2 MARCKS PDLIM5 ENO1 SMYD3 YWHAB EGFR CLIC4 PALM2AKAP2 NAV1 TEAD1 ZNF432 CAST DCBLD2 DST HERC4 SPOCK1 DENND1A ERRFI1
CCBE1 NSD2 AKT3 ASAP1 IMMP2L RPL35A IQGAP1 ZBTB20 ASXL1 TFPI STK4 CD44 RIGI RALY FLNB RAP1B TMSB10 EIF4G3 CUX1 KLF12 SSR3 SAMD4A LOX AEBP2 WNT5B
